Organism: Homo sapiens
Source: Enrichr library MCF7 Perturbations from GEO
Set type: genes differentially expressed in MCF7 cells after a perturbation
Resource: http://www.ncbi.nlm.nih.gov/geo/

Up-regulated or higher (206):
ABAT ACTG1 ADI1 AGR2 ALCAM AMIGO2 ANP32B ANXA5 APOBEC3B ARPC3 ATAD2 B2M BAG3 BEX3 BLOC1S2 BLVRB BRIP1 CALM1 CALM2 CCNE2 CD63 CDK4 CELSR2 CKS1B CMC1
COX6C CRELD2 DBI DCAF6 DDB2 DDR1 DHFR DNMT1 DYNC2I2 ECHS1 EEF1A1 EEF1A1P9 EEF2 ERP29 FANCI FANCL FBP1 FEN1 FTH1 GABARAPL2 GAPDH GET1 GGCT GLA GMNN
GNAS GON7 GPD1L GPX4 GTF3C6 H2AC19 H2AZ1 H3-3B H3P6 HAT1 HAUS1 HDAC1 HENMT1 HEXB HINT1 HMCN1 HMGB1 HMGN1 HMGN2 HNRNPA1P10 HNRNPA3 HSP90AA1 HSPD1 HSPE1 HUWE1
IDH1 IFT25 ISOC1 KRT18 LAMA5 LDOC1 LMNB1 LPCAT1 LXN MALAT1 MEA1 MGME1 MGP MGST1 MRFAP1 MRPS21 MT-ATP6 MT-CO1 MT-CO2 MT-ND2 MT-ND3 MT-ND4 MT1H MT1HL1 MT1X
MT2A MYBL2 MYL12B MYO5C NBPF14 NBPF15 NCAPG2 NDUFA12 NDUFB1 NDUFS5 NFKBIA NICOL1 NME1-NME2 NOP10 NPC2 PABPC1 PAPSS2 PCBP1 PCLAF PCNA PKIB PPCS PPIA PPIB PRDX1
PSMA7 PSMB4 PSMB5 PSMC6 PSMD6 PTMA RAD51C RASEF RBBP7 RFC4 RNASEH2A RPA3 RPL12 RPL21 RPL23A RPL24 RPL30 RPL32 RPL36A RPL36AL RPL37A RPL39 RPL41 RPL8 RPS15A
RPS16 RPS18 RPS19 RPS20 RPS21 RPS24 RPS27A RPS3A RRM2 S100A10 S100A11 S100A13 S100A16 SDCBP SDHAP1 SERF2 SERPINA3 SERPINH1 SFN SH3BGRL SLC25A5 SLC38A2 SLC39A6 SLC6A14 SNRPF
SRP9 ST6GALNAC2 STRA13 TAX1BP3 TBC1D9 TCEAL3 TFF1 TMA7 TMEM106C TMEM59 TMSB10 TMSB4X TPBG TPD52L1 TPT1 TRIM37 TRMT5 TUBA1B TUBA1C TUBB TUBB4B TUBB6 TUBD1 TYMS UBA52
UBB UBC UBE2T UFC1 WAC-AS1 ZWINT

Down-regulated or lower (394):
ABCE1 ABITRAM ACP1 ACTR3 ADIPOR1 AHSA1 AMZ2 ANP32A ANXA2 APPBP2 ARF4 ARL6IP1 ARL8B ARPC1B ARPC2 ATF4 ATP5F1B ATP5MC1 ATP5MK ATP6AP1 AUP1 AURKA AZIN1 B3GALNT1 BAMBI
BCAS3 BTBD1 BYSL BZW1 BZW2 C11orf58 C19orf33 C19orf53 C1QBP C6orf62 CAP1 CAPZA2 CAPZB CBX3 CBX4 CCDC6 CCNB1 CCNB1IP1 CCND1 CCT2 CCT7 CCT8 CD24 CDIPT CDKN3
CEBPB CEP55 CERS2 CFL1 CHCHD3 CHMP2B CKS2 CMTR2 CNIH1 COPS3 COX16 COX6B1 COX7A2 COX7A2L COX8A CSDE1 CSNK2B CTNNB1 CXXC5 CYC1 DAZAP1 DBF4 DCPH1 DDB1 DDX21
DDX39A DEK DHX40 DKK1 DLGAP5 DNAJC1 DNAJC15 DPM1 DPY30 DYNLT3 EBNA1BP2 EBPL EEF1B2 EFR3A EIF2A EIF2S1 EIF3B EIF3CL EIF3E EIF3G EIF3H EIF3I EIF3M EIF4B EIF5
ELF1 ELOB EMC6 EMC8 EMG1 ENO1 ENOPH1 EPB41L4A-AS1 ERRFI1 ETF1 FAM91A1 FBL GALNT7 GARS1 GAS5 GDF15 GDI2 GLO1 GLRX5 GNAI3 GNB1 GNG10 GOLPH3 GPRC5A GRB2
GSPT1 GTPBP4 H1-0 H2AC6 H2AJ H4C3 HACD2 HDAC2 HDGF HIF1A HMMR HNRNPK HNRNPR HSD17B10 HSPA1A HSPA1B HSPA8 HSPB1 HSPH1 IARS1 ID1 ID2 ID3 IER2 IFRD1
IRF2BPL ITGB1 JTB KARS1 KDELR2 KIAA1191 KLF10 KLF4 KLHDC2 KPNA2 KRT10 LAMTOR1 LAPTM4B LRRC58 LSM5 LUZP6 LYPLA1 MAEA MAL2 MAP1LC3B MDH2 MED13 METRNL METTL2A METTL5
MICU2 MIR1244-3 MKNK2 MMADHC MORF4 MREG MRPL3 MRPL32 MRPL49 MRPL58 MRPS23 MRPS24 MTHFD2 MYC NAA50 NCOA3 NDUFAB1 NDUFAF2 NDUFB9 NET1 NHP2 NMD3 NME1 NOB1 NOL11
NPTN NQO1 NRAS NRIP1 NUCLEOLIN OAZ1 ODC1 OLA1 OTUD6B PAPOLA PARD6B PDCD10 PFDN4 PGRMC1 PHB2 PHF5A PIM3 PLIN3 PMEPA1 PNMA1 POLE3 POLR2E POLR2G POLR2I PPA1
PPP1CC PPP4C PRC1 PRELID1 PRMT1 PRMT5 PRMT6 PRR11 PSAP PSMB3 PSMD12 PSMD14 PTBP1 PTMAP5 PTPRK PTTG1 PTTG1IP PUF60 RAB10 RAB18 RAB5A RAB6C RACGAP1 RARS1 RBM4
RBX1 RHPN2 RNF11 RNF114 RNF139 RNF149 RNPS1 RPF2 RPL11 RPL18AP3 RPL19 RPL22L1 RPL23 RPL26 RPL27 RPL28 RPL29 RPL35A RPL36 RPL4 RPL5 RPN1 RPS12 RPS14P3 RPS17
RPS2 RPS23 RPS29 RPS3 RPS5 RPS6KB1 RPS8 RRM1 RSL24D1 RTRAF RUMY4 RUVBL1 RUVBL2 S100P SACK1D SAT1 SCAF8 SDC4 SEC13 SEC16A SEC61B SEC61G SELENOF SEMA3C SERINC1
SERINC5 SETP4 SF3B5 SFPQ SGPP1 SKA2 SLC25A32 SLC25A39 SLC25A6 SLC7A5 SLIRP SMIM15 SNHG16 SNHG19 SNHG32 SNHG6 SNHG8 SNRPA1 SNRPB SNRPC SPINT2 SPTLC1 SRSF2 SRSF6 SRSF9
SSR2 STARD7 STAU1 STIP1 STK24 STRAP SUCO SUMO2 SYNCRIP SYNGR2 SYPL1 TAF7 TBCA TCERG1 TDG THAP12 TIMCC TIMP3 TKT TM9SF2 TMED2 TMED7 TMED9 TMEM123 TMEM126A
TMEM258 TMEM64 TMX1 TNFRSF12A TOMM20 TOMM6 TOMM7 TOP2B TPD52 TPD52L2 TPI1 TPX2 TRAM1 TRIM28 TSPAN13 UBA2 UBE2E1 UBE2M UBE2S UBE4A UBL3 UBQLN1 UGDH UQCRFS1 USP32P2
UTP18 VAMP3 VAMP7 VDAC2 WDR43 WDR45B XBP1 XPOT YBX1 YIF1A YWHAB YWHAQ YWHAZ ZC3H15 ZFAND1 ZFAND2A ZFAS1 ZNF217 ZSWIM6

Gene list: RRM1 siRNA 48 hrs GSE53668 mcf7:288
Study: GSE53668
